Organism: Homo sapiens
Source: Harmonizome dataset Carcinogenome Chemical Perturbation Carcinogenicity Signatures
Set type: small molecule perturbation
Association: gene-small molecule perturbation associations by differential expression of gene following small molecule perturbation
Measurement: gene expression by L1000 assay

Increased expression (23):
- VAV3 (vav guanine nucleotide exchange factor 3)
- MYLK (myosin light chain kinase)
- ACTG2 (actin gamma 2, smooth muscle)
- IDE (insulin degrading enzyme)
- CNN1 (calponin 1)
- TOMM34 (translocase of outer mitochondrial membrane 34)
- AGL (amylo-alpha-1,6-glucosidase and 4-alpha-glucanotransferase)
- TIMM17B (translocase of inner mitochondrial membrane 17B)
- MOK (MOK protein kinase)
- POLE2 (DNA polymerase epsilon 2, accessory subunit)
- AGR2 (anterior gradient 2, protein disulphide isomerase family member)
- WIF1 (Wnt inhibitory factor 1)
- ACTA2 (actin alpha 2, smooth muscle)
- LYZ (lysozyme)
- COL6A3 (collagen type VI alpha 3 chain)
- ABHD6 (abhydrolase domain containing 6, acylglycerol lipase)
- UNC119 (unc-119 lipid binding chaperone)
- IGHMBP2 (immunoglobulin mu DNA binding protein 2)
- MFAP4 (microfibril associated protein 4)
- GNA15 (G protein subunit alpha 15)
- ATP6V1F (ATPase H+ transporting V1 subunit F)
- MICALL1 (MICAL like 1)
- ACKR1 (atypical chemokine receptor 1 (Duffy blood group))

Decreased expression (34):
- PUF60 (poly(U) binding splicing factor 60)
- GOLT1B (golgi transport 1B)
- SCRIB (scribble planar cell polarity protein)
- SCYL3 (SCY1 like pseudokinase 3)
- ZNF16 (zinc finger protein 16)
- ZNF7 (zinc finger protein 7)
- ALDH7A1 (aldehyde dehydrogenase 7 family member A1)
- ANXA2 (annexin A2)
- ERC2 (ELKS/RAB6-interacting/CAST family member 2)
- SLC52A2 (solute carrier family 52 member 2)
- ZMYM2 (zinc finger MYM-type containing 2)
- ZNF250 (zinc finger protein 250)
- GPAA1 (glycosylphosphatidylinositol anchor attachment 1)
- THEM6 (thioesterase superfamily member 6)
- DYNLT3 (dynein light chain Tctex-type 3)
- HMGCR (3-hydroxy-3-methylglutaryl-CoA reductase)
- TOR1A (torsin family 1 member A)
- DHRS7 (dehydrogenase/reductase 7)
- EIF5 (eukaryotic translation initiation factor 5)
- CMAS (cytidine monophosphate N-acetylneuraminic acid synthetase)
- ZNF34 (zinc finger protein 34)
- RECQL (RecQ like helicase)
- ZNF365 (zinc finger protein 365)
- PMM2 (phosphomannomutase 2)
- PPP2R5E (protein phosphatase 2 regulatory subunit B'epsilon)
- GRAMD2B (GRAM domain containing 2B)
- LNPEP (leucyl and cystinyl aminopeptidase)
- NUP85 (nucleoporin 85)
- STYK1 (STY kinase 1)
- ETNK1 (ethanolamine kinase 1)
- PLEC (plectin)
- RTL8C (retrotransposon Gag like 8C)
- CPSF1 (cleavage and polyadenylation specific factor 1)
- CUZD1 (CUB and zona pellucida like domains 1)

Set: CRCGN017_MCF10A.TP53.M_24H:J17
p,p'-dichlorodiphenyl sulfone 33.6 um perturbation at 24 h in MCF10A.TP53.M (Carcinogenome)
